LJP007 PC3 24H-WZ-7043-10
Homo sapiens, Enrichr library LINCS L1000 Chem Pert

Set type: genes differentially expressed after treatment with a drug or compound
Resource: https://clue.io/

Up-regulated or higher (38):
NSDHL, PLAGL1, NPY1R, EGR1, HMGCS1, EOLA2, UGCG, TGM2, ATP1B1, TNC, FBXO11, CAVIN3, SLC19A2, FOS, TFPI, CLU, PDZK1, TCIM, FSTL1, ST7, RGS1, ACLY, RARRES2, ZNF185, MSMO1,
SLIT2, SEL1L3, CTSC, CETN2, STK26, TPBG, CSRP2, CHRDL1, CAPN6, TNFSF10, TSPAN13, PRDX2, DIXDC1

Down-regulated or lower (37):
PDCD4, HMGA1, SCG2, LGALS4, DUOX2, SCML1, ADM, GABRP, SPINK1, SCGB2A1, ACSL5, CEACAM5, MYBL1, CCNB1, UGT2B15, CXADR, NVL, RNF128, RNASET2, GJA1, VNN1, HSD17B2, ALDH5A1, ANXA1, PADI2,
KRT23, CHMP4A, OLFM4, APOD, NT5E, FAM169A, MARCKS, KCNJ2, COL3A1, RCAN1, CDH17, SH3YL1
